# CPC011 VCAP 24H-vindesine-10.0

Organism: Homo sapiens
Source: Enrichr library LINCS L1000 Chem Pert
Set type: genes differentially expressed after treatment with a drug or compound
Resource: https://clue.io/

Up-regulated or higher (78):
PHGDH, ELMO1, ATP8A1, FRAT2, IGHM, CDKL5, PPP1R14B, CD6, FRAT1, BTN3A1, EI24, ITGB5, ACOT13, ZNHIT3, ANKRD2, ARMC8, OXCT1, ACOT9, PSME2, PKP3, AKR1C3, WASF3, ASS1, GPATCH3, COL5A1,
TM4SF1, MELK, DAXX, JPT2, STAT5B, LYRM1, CDH18, GINS2, BOP1, DEGS1, CD86, APAF1, CD84, ATP5MJ, DYNC1LI1, GPR25, SCYL3, TFDP1, ANKRD36BP2, CD47, TIMM17B, GPLD1, XBP1, PDHX, TGFBR2,
CNIH1, LAGE3, GFI1B, ARHGDIB, FGF18, HGF, THAP11, RPN1, ATXN2L, CHIC2, ZNF787, ATP2B1, APPBP2, ASB1, CLDN9, GUCA2B, DECR2, EIF4G1, CIC, CENPA, ERLIN1, GTF2A1, ANKRD27, HROB, ATP6AP2,
GSTA1, EGFR, C2CD2

Down-regulated or lower (14):
AVEN, C6orf62, CLINT1, CNOT4, COPB2, FAM135A, FHL1, H2AC11, HNRNPL, IGFBP1, PSMA7, SMNDC1, ZNF232, ZNF862
